Organism: Homo sapiens
Source: Enrichr library RNAseq Automatic GEO Signatures Human
Set type: genes differentially expressed between conditions of a GEO RNA-seq study

Up-regulated or higher (250):
ABHD11 AC008268.2 AC093616.4 AC113404.1 ACP3 ACSL4 ADAM23 ADAM9 ADAMDEC1 AFAP1 AK4 ALPL AMBP ANKRD33B ANKS6 ANXA4 ARHGAP18 ASZ1 ATN1 ATP1A3 ATP6V0A1 B4GALNT1 BICC1 BSN CADPS
CARMIL1 CASP1 CBS CCDC50 CD151 CDC50A CDH12 CDK18 CFAP20DC CFAP61 CLEC7A CLECL1 CLIP2 CLIP4 CLSTN3 CNTNAP4 COL1A1 COL24A1 CORO1C CR2 CREB5 CRTAP CTC-575D19.1 CTNNA1 CYBB
CYSTM1 CYTH3 DDX3Y DFFA DHX40P1 DLAT DNAAF5 EBI3 ECI2 EIF1AY ETV6 EVC F11R FAM171A2 FAM241A FAM30C FAM86B2 FCGR2B FCRL4 FGFR4 FGR FHOD1 FYN GABRA5 GALNT14
GALNT18 GALNT6 GATD3 GOLGA2P7 GPAT2 GPC1 GPR158 H2AJ H3C8 HEBP1 HES1 HFM1 HMSD HSPH1 IDH3A IFI30 IGHV1-69-2 IGHV3-21 IGHV3-22 IGHV3-7 IGKV3-20 IGKV3D-20 IL32 ILDR2 IQCE
ITGA6 ITGAM JADE3 KCNK12 KCNMB4 KDM5D KHDC1 KHDRBS3 KIF1C KSR1 LAMC1 LAMP2 LARS2 LEPROT LHFPL6 LMAN1 LRIG1 LRP11 LRRC28 LRRC34 LSAMP MAML2 MAST1 MAT1A MBOAT2
MBOAT7 MICU3 MID1IP1 MLEC MMP9 MPC1 MPP2 MPZ MSANTD3-TMEFF1 MTO1 MTURN NAP1L2 NCALD NFAM1 NIBAN1 NLN NMT2 NMU NOMO2 NOP56P1 NOS3 NPTN NQO1 NQO2 NRXN3
OBSCN OPRL1 PAK1 PALLD PAQR8 PARVB PDE6B PHKA1 PI16 PITPNC1 PLAC8 PLBD2 PLCD3 PLEK PLEKHG4 PPFIBP1 PRKAG2 PRKCB PRKCZ PRKY PRSS56 PRXL2A PWP2 RADX RARG
RASSF4 RBFOX2 REC8 REEP6 RP11-352E6.2 RPL13P12 RPS4Y1 SCD SCO1 SDHAF3 SENP6 SERPINB8 SERPINB9 SHROOM3 SLC12A5 SLC1A1 SLC25A43 SLC9C2 SMCO4 SOX5 SPARCL1 SPIC SPINK2 SPRYD7 SRD5A3
ST7 STARD3NL STRADB STX3 STXBP1 SYNJ2 SYP SYS1-DBNDD2 TARS3 TBC1D3D TBC1D4 TCTN1 TES TEX9 TFEC THNSL1 TJP3 TMEFF1 TNFRSF9 TNS3 TP53I11 TPM4 TRIT1 TRPV2 TST
TTC8 TXLNGY UACA UBASH3A UNC119 UNC13C UPP1 USP9Y UST UTS2 UTY VIM VKORC1L1 VPS35L VSIG10L VWA5A YBX3 ZDHHC14 ZFY ZMIZ2 ZNF132 ZNF595 ZNF626 ZNF711 ZNF831

Down-regulated or lower (250):
ABCB1, ABLIM2, ABTB1, AC244489.1, ACAA2, ACACB, ACOT1, ACY3, ADARB1, ADD2, ADGRD1, AGGF1, AK5, AMER1, AMIGO2, ANKRD50, ANKRD9, ANTXRL, AQP3, ARHGAP19-SLIT1, ARMCX3, ATF7IP2, ATP6V0E2, ATRN, ATXN7L1,
B4GALT6, BCR, BEST3, BIN1, BTNL9, CACNA1S, CALHM6, CAMK1, CAMK4, CBR1, CD59, CD9, CDK2AP1, CELSR1, CELSR2, CHDH, CHPT1, CHST15, CLGN, CLTB, CMTM7, CORO1B, CRHBP, CTA-313A17.2, CTSO,
CTTN, CYRIA, DAPL1, DBN1, DHRS4L2, DIP2C, DLX4, DOCK10, ELL2, EMX1, ENPP3, EPPK1, EVL, FAAH2, FADS1, FADS2, FADS3, FAM163B, FAM24B, FAR2P2, FBP1, FBXO25, FUOM, GAB3, GAD1,
GALK1, GAMT, GATM, GFOD3P, GGACT, GMFG, GNG2, GNPDA1, GPHN, GPT2, GSE1, GSTM1, GSTP1, GTF2IRD1, GYPC, H1-10, H3C3, HDGFP1, HEBP2, HENMT1, HES6, HIVEP3, HK1, HLA-DMA, HLA-DPA1,
HLA-DPB1, HLA-DQB1, HLA-DRA, HLA-DRB1, HLA-DRB3, HMGN3, HNRNPA1P70, HNRNPLL, HOMER1, HOXA7, HSPA12A, HSPB1, IAH1, IDUA, IFITM1, IFT172, IGHD, IGHE, IGKV1-5, INSR, JAK3, JAML, JUP, KIAA1217, KIF5C,
KLRC4-KLRK1, KRT85, LEF1, LIMA1, LMO2, LRP6, LRRK2, LYPD6B, MAPK11, MTERF2, MUC16, MX1, MX2, MYBPH, MYO7B, NAP1L3, NBPF4, NBPF6, NCF4, NLRC3, NLRP7, NOXA1, NSG1, P4HA2, PARM1,
PCBD1, PCED1B, PCTP, PDE9A, PDLIM1, PECAM1, PEG10, PFN2, PHYH, PHYHD1, PITPNM2, PLXND1, PNMA6A, PRDX2, PSEN2, PTP4A3, PTPN18, PWWP2B, PYHIN1, QDPR, QPRT, RAB27A, RAB37, RAB4A, RASA3,
RASAL3, RBMS1, RELL2, RETREG1, RGS18, RIPK3, RIPOR1, RMDN2, RNF175, RP11-23J18.1, RP11-255H23.2, S100A11, S100Z, SATB1, SCML2, SCRN1, SEMA4A, SERINC2, SERPINB1, SERPINF2, SERPINI1, SIPA1L2, SIRPA, SLC25A1P5, SLC26A1,
SLC34A1, SLC7A3, SLFN13, SLIT1, SMAD1, SNCB, SOAT2, SOCS6, SPATC1L, SPIN4, SPNS3, SPR, STAT5A, SUN2, SYNE3, SYNGR1, SYT11, SYT17, SYTL1, TAS1R1, TAS1R3, TBC1D3L, TCL1A, TFR2, THEM4,
TMEM106B, TMEM185B, TMEM200A, TNFSF8, TOX2, TPM1, TRBC1, TRBC2, TRIM9, TRNP1, TRPM2, TTC39C, UBE2E3, UEVLD, UMODL1, UNC13D, VILL, ZMYND11, ZNF224, ZNF32, ZNF518B, ZNF558, ZNF783, ZNF84, ZYX

Set: Seletive Cdk9 Dlbcl Lines GSE113035 1
Study: GSE113035
